# LJP005 HCC515 24H-YM-201636-0.37

Organism: Homo sapiens
Source: Enrichr library LINCS L1000 Chem Pert
Set type: genes differentially expressed after treatment with a drug or compound
Resource: https://clue.io/

Up-regulated or higher (59):
- ABCC5 (ATP binding cassette subfamily C member 5)
- ALDOC (aldolase, fructose-bisphosphate C)
- BEX1 (brain expressed X-linked 1)
- BNIP3 (BCL2 interacting protein 3)
- BNIP3L (BCL2 interacting protein 3 like)
- CCL20 (C-C motif chemokine ligand 20)
- CD24 (CD24 molecule)
- CD52 (CD52 molecule)
- CD9 (CD9 molecule)
- CEACAM6 (CEA cell adhesion molecule 6)
- CEP57 (centrosomal protein 57)
- CTSA (cathepsin A)
- CTSL (cathepsin L)
- CXCL8 (C-X-C motif chemokine ligand 8)
- CYFIP2 (cytoplasmic FMR1 interacting protein 2)
- CYP51A1 (cytochrome P450 family 51 subfamily A member 1)
- ENO2 (enolase 2)
- EPHX1 (epoxide hydrolase 1)
- FADS1 (fatty acid desaturase 1)
- FXYD2 (FXYD domain containing ion transport regulator 2)
- GLRX (glutaredoxin)
- GNPDA1 (glucosamine-6-phosphate deaminase 1)
- GPNMB (glycoprotein nmb)
- GRN (granulin precursor)
- HBB (hemoglobin subunit beta)
- HMGCR (3-hydroxy-3-methylglutaryl-CoA reductase)
- HMGCS1 (3-hydroxy-3-methylglutaryl-CoA synthase 1)
- HMOX1 (heme oxygenase 1)
- IDI1 (isopentenyl-diphosphate delta isomerase 1)
- INSIG1 (insulin induced gene 1)
- ITM2C (integral membrane protein 2C)
- KIAA0753 (KIAA0753)
- LSS (lanosterol synthase)
- MSMO1 (methylsterol monooxygenase 1)
- NFATC3 (nuclear factor of activated T cells 3)
- NPC1 (NPC intracellular cholesterol transporter 1)
- NPC2 (NPC intracellular cholesterol transporter 2)
- PPBP (pro-platelet basic protein)
- PSAP (prosaposin)
- PXDN (peroxidasin)
- QPCT (glutaminyl-peptide cyclotransferase)
- RHOB (ras homolog family member B)
- RRAGD (Ras related GTP binding D)
- S100P (S100 calcium binding protein P)
- SCD (stearoyl-CoA desaturase)
- SERPINF1 (serpin family F member 1)
- SLC19A2 (solute carrier family 19 member 2)
- SPP1 (secreted phosphoprotein 1)
- SPRED2 (sprouty related EVH1 domain containing 2)
- SQLE (squalene epoxidase)
- SULT1C2 (sulfotransferase family 1C member 2)
- TKT (transketolase)
- TMEM135 (transmembrane protein 135)
- TPP1 (tripeptidyl peptidase 1)
- TRIM2 (tripartite motif containing 2)
- TSPYL5 (TSPY like 5)
- VAT1 (vesicle amine transport 1)
- VEGFA (vascular endothelial growth factor A)
- ZNF91 (zinc finger protein 91)

Down-regulated or lower (27):
- PDLIM1 (PDZ and LIM domain 1)
- PLAC8 (placenta associated 8)
- TNFSF10 (TNF superfamily member 10)
- NXT2 (nuclear transport factor 2 like export factor 2)
- TMEM176B (transmembrane protein 176B)
- NNMT (nicotinamide N-methyltransferase)
- PLK1 (polo like kinase 1)
- SLC5A6 (solute carrier family 5 member 6)
- MCL1 (MCL1 apoptosis regulator, BCL2 family member)
- CXCL11 (C-X-C motif chemokine ligand 11)
- POSTN (periostin)
- MYOF (myoferlin)
- NR4A2 (nuclear receptor subfamily 4 group A member 2)
- APOBEC3B (apolipoprotein B mRNA editing enzyme catalytic subunit 3B)
- COL3A1 (collagen type III alpha 1 chain)
- MCM5 (minichromosome maintenance complex component 5)
- IDO1 (indoleamine 2,3-dioxygenase 1)
- IGFBP7 (insulin like growth factor binding protein 7)
- GPER1 (G protein-coupled estrogen receptor 1)
- CDC45 (cell division cycle 45)
- PDE4B (phosphodiesterase 4B)
- CSRP2 (cysteine and glycine rich protein 2)
- WWTR1 (WW domain containing transcription regulator 1)
- CXCL10 (C-X-C motif chemokine ligand 10)
- ID1 (inhibitor of DNA binding 1)
- SLC26A2 (solute carrier family 26 member 2)
- MAB21L2 (mab-21 like 2)
